BRD-K51546355
Homo sapiens, Harmonizome dataset LINCS L1000 CMAP Chemical Perturbation Consensus Signatures

Set type: small molecule perturbation
Association: gene-small molecule associations by differential expression of gene following small molecule perturbation
Measurement: gene expression by L1000 assay

Increased expression (149):
- LMAN2 (lectin, mannose binding 2)
- ASS1 (argininosuccinate synthase 1)
- SCAMP2 (secretory carrier membrane protein 2)
- NARF (nuclear prelamin A recognition factor)
- EIF4A3 (eukaryotic translation initiation factor 4A3)
- TECR (trans-2,3-enoyl-CoA reductase)
- EIF4EBP2 (eukaryotic translation initiation factor 4E binding protein 2)
- PCK1 (phosphoenolpyruvate carboxykinase 1)
- TUBB4A (tubulin beta 4A class IVa)
- HECTD3 (HECT domain E3 ubiquitin protein ligase 3)
- KPNA2 (karyopherin subunit alpha 2)
- IK (IK cytokine)
- TMEM35A (transmembrane protein 35A)
- TNNI3 (troponin I3, cardiac type)
- CDKN1C (cyclin dependent kinase inhibitor 1C)
- PLA2G2A (phospholipase A2 group IIA)
- RBM42 (RNA binding motif protein 42)
- SNCG (synuclein gamma)
- SIRT2 (sirtuin 2)
- BLCAP (BLCAP apoptosis inducing factor)
- SLC25A28 (solute carrier family 25 member 28)
- AAMDC (adipogenesis associated Mth938 domain containing)
- OLFM1 (olfactomedin 1)
- INSM1 (INSM transcriptional repressor 1)
- RIMS3 (regulating synaptic membrane exocytosis 3)
- WFS1 (wolframin ER transmembrane glycoprotein)
- PCYOX1L (prenylcysteine oxidase 1 like)
- PCYOX1 (prenylcysteine oxidase 1)
- TMUB2 (transmembrane and ubiquitin like domain containing 2)
- LIN37 (lin-37 DREAM MuvB core complex component)
- SMPD1 (sphingomyelin phosphodiesterase 1)
- CAND2 (cullin associated and neddylation dissociated 2 (putative))
- TK1 (thymidine kinase 1)
- KDM4A (lysine demethylase 4A)
- PPIP5K1 (diphosphoinositol pentakisphosphate kinase 1)
- HSD17B4 (hydroxysteroid 17-beta dehydrogenase 4)
- CXCL12 (C-X-C motif chemokine ligand 12)
- ABCA8 (ATP binding cassette subfamily A member 8)
- LIG1 (DNA ligase 1)
- HSPB3 (heat shock protein family B (small) member 3)
- TMEM53 (transmembrane protein 53)
- TCAF1 (TRPM8 channel associated factor 1)
- KCTD2 (potassium channel tetramerization domain containing 2)
- MXD3 (MAX dimerization protein 3)
- SOX3 (SRY-box transcription factor 3)
- CDC25C (cell division cycle 25C)
- FKBPL (FKBP prolyl isomerase like)
- BORCS6 (BLOC-1 related complex subunit 6)
- RUNX1T1 (RUNX1 partner transcriptional co-repressor 1)
- HSDL2 (hydroxysteroid dehydrogenase like 2)
- ARHGAP28 (Rho GTPase activating protein 28)
- VPS33A (VPS33A core subunit of CORVET and HOPS complexes)
- ATP6AP1 (ATPase H+ transporting accessory protein 1)
- TRAFD1 (TRAF-type zinc finger domain containing 1)
- ATP6V0E1 (ATPase H+ transporting V0 subunit e1)
- SNRPA (small nuclear ribonucleoprotein polypeptide A)
- RAB3A (RAB3A, member RAS oncogene family)
- ADCYAP1 (adenylate cyclase activating polypeptide 1)
- ARL4D (ARF like GTPase 4D)
- THRA (thyroid hormone receptor alpha)
- PPP1CA (protein phosphatase 1 catalytic subunit alpha)
- CCNA1 (cyclin A1)
- ZNF451 (zinc finger protein 451)
- PRKACA (protein kinase cAMP-activated catalytic subunit alpha)
- BAHD1 (bromo adjacent homology domain containing 1)
- APMAP (adipocyte plasma membrane associated protein)
- DCXR (dicarbonyl and L-xylulose reductase)
- LILRB5 (leukocyte immunoglobulin like receptor B5)
- CPT2 (carnitine palmitoyltransferase 2)
- PPIG (peptidylprolyl isomerase G)
- LGMN (legumain)
- NAGK (N-acetylglucosamine kinase)
- ZDHHC3 (zDHHC palmitoyltransferase 3)
- ARNT (aryl hydrocarbon receptor nuclear translocator)
- FAM53C (family with sequence similarity 53 member C)
- PRG4 (proteoglycan 4)
- TNXB (tenascin XB)
- PRRC1 (proline rich coiled-coil 1)
- KIFBP (kinesin family binding protein)
- CDC25B (cell division cycle 25B)
- WDCP (WD repeat and coiled coil containing)
- MICU1 (mitochondrial calcium uptake 1)
- ILRUN (inflammation and lipid regulator with UBA-like and NBR1-like domains)
- GRIK2 (glutamate ionotropic receptor kainate type subunit 2)
- PEBP1 (phosphatidylethanolamine binding protein 1)
- GNAI2 (G protein subunit alpha i2)
- DKFZP586I1420 (uncharacterized protein DKFZp586I1420)
- CCNF (cyclin F)
- APLP1 (amyloid beta precursor like protein 1)
- COX4I1 (cytochrome c oxidase subunit 4I1)
- SELENOP (selenoprotein P)
- HACD2 (3-hydroxyacyl-CoA dehydratase 2)
- LMTK2 (lemur tail kinase 2)
- NRDC (nardilysin convertase)
- NXF3 (nuclear RNA export factor 3)
- PPP1CC (protein phosphatase 1 catalytic subunit gamma)
- CRP (C-reactive protein)
- TRIM21 (tripartite motif containing 21)
- SPAG5 (sperm associated antigen 5)
- G6PC1 (glucose-6-phosphatase catalytic subunit 1)
- ARHGAP33 (Rho GTPase activating protein 33)
- CASP3 (caspase 3)
- NDP (norrin cystine knot growth factor NDP)
- ASF1B (anti-silencing function 1B histone chaperone)
- ASRGL1 (asparaginase and isoaspartyl peptidase 1)
- ICMT (isoprenylcysteine carboxyl methyltransferase)
- TBCB (tubulin folding cofactor B)
- NRBP1 (nuclear receptor binding protein 1)
- ORC1 (origin recognition complex subunit 1)
- HMGCL (3-hydroxy-3-methylglutaryl-CoA lyase)
- NDC80 (NDC80 kinetochore complex component)
- OAZ2 (ornithine decarboxylase antizyme 2)
- C14orf132 (chromosome 14 open reading frame 132)
- PNPLA6 (patatin like domain 6, lysophospholipase)
- SERPINA5 (serpin family A member 5)
- DCP2 (decapping mRNA 2)
- RUNDC3A (RUN domain containing 3A)
- PPFIA3 (PPFI scaffold protein A3)
- CYTH1 (cytohesin 1)
- SDC3 (syndecan 3)
- ACOX1 (acyl-CoA oxidase 1)
- MTUS2 (microtubule associated scaffold protein 2)
- GPM6A (glycoprotein M6A)
- ATP5IF1 (ATP synthase inhibitory factor subunit 1)
- FOXO4 (forkhead box O4)
- ZNF671 (zinc finger protein 671)
- DDX25 (DEAD-box helicase 25)
- ASAP3 (ArfGAP with SH3 domain, ankyrin repeat and PH domain 3)
- VPS26A (VPS26 retromer complex component A)
- MYBPH (myosin binding protein H)
- MEG3 (maternally expressed 3)
- RAB4B (RAB4B, member RAS oncogene family)
- PAPSS2 (3'-phosphoadenosine 5'-phosphosulfate synthase 2)
- FABP1 (fatty acid binding protein 1)
- DPYSL3 (dihydropyrimidinase like 3)
- NOSIP (nitric oxide synthase interacting protein)
- PNPLA2 (patatin like domain 2, triacylglycerol lipase)
- ASTE1 (asteroid structure-specific endonuclease 1)
- C6orf62 (chromosome 6 open reading frame 62)
- SORT1 (sortilin 1)
- NSF (N-ethylmaleimide sensitive factor, vesicle fusing ATPase)
- SUGP1 (SURP and G-patch domain containing 1)
- SCN9A (sodium voltage-gated channel alpha subunit 9)
- DCTN2 (dynactin subunit 2)
- PIN1 (peptidylprolyl cis/trans isomerase, NIMA-interacting 1)
- ABCF3 (ATP binding cassette subfamily F member 3)
- DIRAS3 (DIRAS family GTPase 3)
- MYL6 (myosin light chain 6)
- ALDOB (aldolase, fructose-bisphosphate B)

Decreased expression (186):
MYC, FOSL1, PUM3, EPHA2, GCFC2, FHL2, NFKBIE, ELK3, ZNHIT6, TGFA, DKK1, NOC3L, BHLHE40, PHLDA1, TWNK, PUS1, NOL6, ADAM8, POLR3E, NOP2, NOP14, SFN, RAI14, DUSP5, MET,
PUS7, PLAU, AGR2, WDR43, TSR1, AGO2, KHNYN, CYP24A1, ENTR1, SLC25A37, ZNF202, DPH2, ADORA2B, URB1, GPRC5A, ZNF239, WDR12, SYNJ2, PAPPA2, SLC35F2, DUSP4, EPS8L1, PRMT3, GNL3, WIPF1,
BCAR3, PDLIM4, IL5, MTPAP, RBM28, CYREN, GSAP, LTBR, RBMS2, TNFRSF12A, HYDIN, NLE1, SPHK1, SSX3, SMAGP, DDX47, REL, UTP25, NFE2L3, PTER, ANGPTL7, FAM216A, UGGT2, FHL3, RELB,
ENTPD1, CCN2, NFKB1, HMGA2, ANXA1, IER3, VEGFA, GRB10, LINC00472, GTPBP4, THUMPD2, DDX10, SDC4, NCF2, TMEM43, PTPN12, U2SURP, AXL, RIPOR1, SIRAL2, YRDC, NOP16, REXO2, RRS1, OGFRL1,
CXCL8, KRT37, IL5RA, PAXIP1, INPP1, GALNT14, IL27RA, KRT38, EEF2KMT, DDX21, SSH1, MED17, NXN, DGUOK, PTPN3, SPRY1, SLC14A2, CCDC170, SETD6, TLCD3A, IFT38, GPR12, SPRY2, ZNF512B, BRIX1,
SPATS2L, ZNF593, TRAF3, REPS1, TMEM185B, PNO1, MERTK, SIRPB1, XYLB, SYDE1, PDE4D, MRGBP, MICAL2, SLC19A1, DDX19A, SAMD4A, TRAF1, CDCP1, OSGIN2, CLCF1, WDR74, CBFB, TRIO, DVL1, RAB38,
ERG, LBR, RRP15, ABCC1, MCTP1, IL11, TACSTD2, LONRF3, CEACAM6, TRMT11, ETS2, CLIP1, WDR73, UBASH3A, KCNJ15, CYP2F1, IER5, CAPN2, CST1, MEAK7, MLLT10, OR12D2, MUC4, CEP83, MICALL1,
LAMC1, STAMBP, CHD1L, AMD1, TACC2, ARIH2, FEZ2, PPIF, URB2, KRT33B, MSANTD2
